aconitine
Homo sapiens, DSigDB

Evidence: expression signature from Connectivity Map microarrays

Down in HL60 cells (3):
BCL2L13, IQGAP1, RAB2A

Up in PC3 cells (7):
FKBP10 RCC1 NPM3 H1-3 RAD23B ANP32A HMGCS1
